GLTP
Homo sapiens, Harmonizome dataset LINCS L1000 CMAP CRISPR Knockout Consensus Signatures

glycolipid transfer protein. The protein encoded by this gene is similar to bovine and porcine proteins which accelerate transfer of certain glycosphingolipids and glyceroglycolipids between membranes. It is thought to be a cytoplasmic protein. [provided by RefSeq, Jul 2008] (NCBI Entrez Gene Database, 51228)

Link: https://ncbi.nlm.nih.gov/gene/51228
Set type: gene perturbation
Association: gene-gene associations by differential expression of gene A following perturbation of gene B
Measurement: gene expression by L1000 assay

Increased expression (250):
NFKBIE, NUSAP1, TACSTD2, MMP7, ASRGL1, STEAP1, CD52, MSMB, CDH1, CD9, CLDN10, SCGB2A1, SIRT3, ITM2C, QPCT, SLC1A1, DOCK4, BBOX1, TFPI2, CYP1B1, LXN, KRT19, ABCC4, TXNDC9, PDZK1IP1,
FXYD2, H2AC6, ACP5, LTF, AQP3, SLC44A4, KCNJ16, FGFR3, SLC4A4, CKS2, LCN2, BHLHE41, ACSM3, H1-2, KCNJ15, NQO1, BTF3P11, PERP, VNN1, VAMP8, ANXA3, ORC4, HLA-DMB, UPK1B, RGS10,
GSTO1, APOBEC3G, NPY, ALOX5, F2RL1, CYP4B1, ADIRF, GRB7, MMP9, ALDH8A1, KLK6, WFDC2, IARS2, ELF3, ARL3, GMPR, CNPY3, CARMIL1, CLEC4A, TSPAN1, GDF15, BIRC3, GRAMD1C, GUCY1A1, SLC25A46,
CLDN1, JUP, CD74, ANXA4, SPON1, CSGALNACT1, FOLR1, SLCO4C1, CRYM, SLC27A2, BID, MYO5C, TMEM231, NLRP2, SHTN1, ST6GAL1, FN1, ARNT2, ALDH1A1, CLEC7A, LGALS2, MREG, IL15, LAMC2, SLC15A2,
ITGAV, CLEC5A, RASGRP1, CD48, NUDT4, FAM111A, ADD3, GABRP, KLK2, SDHAF3, KRT5, SAT1, CCDC198, ACP3, SLC16A4, FOXC1, MMP10, BPGM, SLC17A3, MMP12, DDX42, PON2, CCL20, MRPL40, ARHGDIB,
ID4, NME5, SDS, FOXG1, HSBP1, COL1A2, VTCN1, INHBA, SLC3A1, CFAP298, GLYAT, CD59, KYNU, LYPD1, KRT13, GLB1L2, AGRN, PYCARD, RPA3, LGALS3, POLR2D, PDCD10, CPA3, RLN2, RGCC,
DDIT3, E2F2, LPXN, ETV4, PECR, FXYD3, CDH6, SH3TC1, GJB1, NT5E, SPA17, TMEM243, IDO1, MGAM, PAK1IP1, PCNA, ALDH5A1, APOC1, FGGY, CMC2, DYNLT3, RAB20, CPED1, CASP10, YPEL5,
CRIP1, ABHD11, TNFAIP8, IL17RB, PTPRN2, PRKAR2B, AHCY, C1orf54, BBS4, KLK3, CAPN1, PLS1, CYP24A1, EPCAM, UFD1, PLA2G7, LEPROT, FAM171A1, SCNN1A, KLRK1, CAMK2N1, TBC1D8, BBLN, SCGB1D2, GALNT14,
LIPT1, CLDN4, PDE9A, TGFA, PIK3IP1, DAB2, SRGN, SULT1C2, POLR2G, NTS, CRYL1, MTHFS, RRM2, RAB13, EHHADH, MAOA, NBL1, EREG, EVI2A, CX3CL1, RBM47, TJP2, THBS1, RLN1, EHF,
LACTB2, DCK, CXCL1, NR4A1, ZNF589, CYBA, PITPNC1, MAGEH1, MRS2, TOM1L1, CSTA, SMS, XCL1, ST6GALNAC2, FAM149A, DCUN1D1, HMGA1, MNAT1, ARMCX2, GBA3, TNFAIP3, MIPEP, NFU1, IQCK, CAV2

Decreased expression (250):
MEF2C, ADI1, GNAS, TENT5A, NID1, DNAJA3, CXCL12, REEP1, LSM5, CD36, FOXN3, ACTB, COL15A1, HSPB8, SLC39A14, COQ8A, CXCL14, CTSG, MKNK2, KLF4, FNBP1, PCSK6, RB1, F13A1, NIBAN1,
SLN, SLC16A1, FRS2, TUBB2B, TLE1, TLR4, CKM, SERPING1, CLU, CFD, LGALS3BP, TWIST1, MX2, ACTC1, CH25H, GSTA4, FBLN2, C1R, ELANE, UBE3B, TLE4, SLIT2, TSPAN7, SHOX2, IRS2,
MFAP4, CXCR4, SPINK2, ANK2, SUPV3L1, IL6, CEBPA, TMEM45A, GRIA2, FZD2, TNNC1, CTSA, IL13RA2, ZEB2, RNASE2, PMP22, SYNM, DCLK1, RCAN2, FMO2, KLHL41, BSG, AKR1B10, DDR2, RYR1,
CASQ2, RUNX1, SLC38A1, LAMA2, ACTA1, PDLIM2, STUB1, RHOBTB3, ASS1, GPC3, MEX3D, CX3CR1, PTGER4, TTN, MXI1, VPS72, PLA2G2A, ITM2A, TNNI1, ENPP2, AZU1, SRPX, COLEC12, VLDLR, DLK1,
PCOLCE2, MAB21L1, NEFM, PKIA, ABCA8, CD93, BCL6, TMEM70, CD302, TRIB3, MYL1, MSX1, NFYC, ADAMTS5, MYOT, ADCY9, LYVE1, GUSBP3, MX1, LGALS13, HLX, MARCHF3, KLF11, ODAM, TNNC2,
RELB, MAB21L2, BMI1, MAN2A1, SMPX, ACKR3, ACTG2, IFI6, DUSP7, SAMHD1, RNASE3, GBP2, TGFBR3, GOLGA8H, IL32, SERPINI1, SERTAD2, RGS16, KANK1, BCAT1, ARHGAP44, TFF3, MPDZ, EPHB3, MEN1,
SEPTIN4, GATM, SRSF1, PLXNA2, CNR1, B4GALT3, HMOX1, LMO3, ABCA6, RRAGD, BTBD3, DKK1, CLGN, EIF1, SNTB1, GPATCH8, MYL11, AKAP13, PRPH, DLG1, GBP1, CD99, ANGPTL2, NRN1, IL17B,
COL14A1, EIF5, KDM3A, NETO2, AHCYL1, CD55, MCOLN1, SIAH2, RIMS3, MYOZ2, HIPK3, CSRP3, TENM3, PLS3, EFHD1, SLC26A3, DMD, DST, USP32P2, UGT2B17, NCSTN, CEBPB, ATP2A2, TPM3, BEX1,
REV3L, FGF9, FBLN1, GSTM3, TSPAN5, HOPX, GALNT10, RPL36, FAM3C, AMDHD2, TICAM1, HSPB7, SPRY2, CMAHP, ADRA2A, RPN2, ADGRF5, RUNX1T1, SYNE3, ACKR1, ALOX5AP, PCOLCE, S100A8, ACTN2, ADH1B,
MAPKAPK2, USP13, RNF144A, LAMP1, CDV3, CEBPG, GPER1, RNASET2, MYBPC1, COXFA4L2, NREP, MYLK, ATP1A2, CXCL13, ZIC1, PEG3, GAS1, RXRA, SOX11, SFRP1, GUCY2C, SGCG, ELP1, KANK2, CRABP1
